Gene set: BRD-K52908798
Species: Homo sapiens
Database: Harmonizome dataset LINCS L1000 CMAP Chemical Perturbation Consensus Signatures
Set type: small molecule perturbation
Association: gene-small molecule associations by differential expression of gene following small molecule perturbation
Measurement: gene expression by L1000 assay

Increased expression (3):
EPHB2, NFATC3, PODXL

Decreased expression (15):
- DNAJA3 (DnaJ heat shock protein family (Hsp40) member A3)
- DCUN1D4 (defective in cullin neddylation 1 domain containing 4)
- GAPDH (glyceraldehyde-3-phosphate dehydrogenase)
- BCL2L14 (BCL2 like 14)
- MAP3K7CL (MAP3K7 C-terminal like)
- PAM16 (presequence translocase associated motor 16)
- CHN1 (chimerin 1)
- CPED1 (cadherin like and PC-esterase domain containing 1)
- CYBC1 (cytochrome b-245 chaperone 1)
- SNAP25 (synaptosome associated protein 25)
- DEPP1 (DEPP autophagy regulator 1)
- SERPINI1 (serpin family I member 1)
- ACOX1 (acyl-CoA oxidase 1)
- GK3 (glycerol kinase 3)
- PGRMC2 (progesterone receptor membrane component 2)
